AD-51-ZE47_10uM
Homo sapiens, Harmonizome dataset NIBR DRUG-seq U2OS MoA Box Gene Expression Profiles

Dose=10uM, Sulpiride, Dopamine D2 Antagonists;Carbonic Anhydrase Type VII Inhibitors targeting CA7, CA12, DRD2 (Novartis, 5355)

Link: https://pubchem.ncbi.nlm.nih.gov/compound/5355
Set type: drug perturbation
Association: gene-drug perturbation associations by differential expression of gene following drug perturbation
Measurement: gene expression by RNA-seq

Increased expression (13):
- RPS3 (ribosomal protein S3)
- APRT (adenine phosphoribosyltransferase)
- GPS1 (G protein pathway suppressor 1)
- SSR4 (signal sequence receptor subunit 4)
- RHOG (ras homolog family member G)
- ARHGEF39 (Rho guanine nucleotide exchange factor 39)
- FNDC1 (fibronectin type III domain containing 1)
- IFRD2 (interferon related developmental regulator 2)
- RPS15A (ribosomal protein S15a)
- TUBB (tubulin beta class I)
- CSNK2B (casein kinase 2 beta)
- RPS4X (ribosomal protein S4 X-linked)
- S100A2 (S100 calcium binding protein A2)

Decreased expression (1):
ZFPM1
